# ondansetron-3575

Organism: Homo sapiens
Source: Harmonizome dataset CMAP Signatures of Differentially Expressed Genes for Small Molecules
Set type: small molecule perturbation
Association: gene-small molecule associations by differential expression of gene following small molecule perturbation
Measurement: gene expression by microarray

Increased expression (99):
- CHST1 (carbohydrate sulfotransferase 1)
- EPB41L5 (erythrocyte membrane protein band 4.1 like 5)
- PAPPA (pappalysin 1)
- PILRA (paired immunoglobin like type 2 receptor alpha)
- GNAT2 (G protein subunit alpha transducin 2)
- HTR1F (5-hydroxytryptamine receptor 1F)
- ZNF446 (zinc finger protein 446)
- NPHS2 (NPHS2 stomatin family member, podocin)
- MAPK14 (mitogen-activated protein kinase 14)
- RBM26 (RNA binding motif protein 26)
- CYP19A1 (cytochrome P450 family 19 subfamily A member 1)
- UBXN1 (UBX domain protein 1)
- STAT2 (signal transducer and activator of transcription 2)
- PLAC4 (placenta associated 4)
- SCN1B (sodium voltage-gated channel beta subunit 1)
- SAYSD1 (SAYSVFN motif domain containing 1)
- BTG2 (BTG anti-proliferation factor 2)
- UBQLN4 (ubiquilin 4)
- STXBP5L (syntaxin binding protein 5L)
- PSD4 (pleckstrin and Sec7 domain containing 4)
- MIER2 (MIER family member 2)
- CAMK2A (calcium/calmodulin dependent protein kinase II alpha)
- TIMM50 (translocase of inner mitochondrial membrane 50)
- TOX4 (TOX high mobility group box family member 4)
- LYST (lysosomal trafficking regulator)
- UBTD1 (ubiquitin domain containing 1)
- MMP25 (matrix metallopeptidase 25)
- COX6A2 (cytochrome c oxidase subunit 6A2)
- ASIC4 (acid sensing ion channel subunit family member 4)
- CYP2A7 (cytochrome P450 family 2 subfamily A member 7)
- POLM (DNA polymerase mu)
- PLD3 (phospholipase D family member 3)
- ZFP36L2 (ZFP36 like 2 zinc finger CCCH-type)
- SYNJ2 (synaptojanin 2)
- LRRC75B (leucine rich repeat containing 75B)
- TBKBP1 (TBK1 binding protein 1)
- ENTPD7 (ectonucleoside triphosphate diphosphohydrolase 7)
- PVALB (parvalbumin)
- NUP88 (nucleoporin 88)
- CYP17A1 (cytochrome P450 family 17 subfamily A member 1)
- TBXA2R (thromboxane A2 receptor)
- SYN2 (synapsin II)
- ELAC2 (elaC ribonuclease Z 2)
- RTEL1 (regulator of telomere elongation helicase 1)
- BCL2 (BCL2 apoptosis regulator)
- TMPRSS4 (transmembrane serine protease 4)
- SMAD1 (SMAD family member 1)
- CD52 (CD52 molecule)
- FLJ11292
- DAO (D-amino acid oxidase)
- PMS2P2 (PMS1 homolog 2, mismatch repair system component pseudogene 2)
- SOCS7 (suppressor of cytokine signaling 7)
- MYOZ1 (myozenin 1)
- CLDN8 (claudin 8)
- FRMD1 (FERM domain containing 1)
- CCL27 (C-C motif chemokine ligand 27)
- PKD2L2 (polycystin 2 like 2, transient receptor potential cation channel)
- BORCS6 (BLOC-1 related complex subunit 6)
- FLT3 (fms related receptor tyrosine kinase 3)
- FABP6 (fatty acid binding protein 6)
- ZNF639 (zinc finger protein 639)
- COL1A1 (collagen type I alpha 1 chain)
- KCNE2 (potassium voltage-gated channel subfamily E regulatory subunit 2)
- NOTCH3 (notch receptor 3)
- NPR3 (natriuretic peptide receptor 3)
- SPTBN5 (spectrin beta, non-erythrocytic 5)
- ARHGEF28 (Rho guanine nucleotide exchange factor 28)
- ACTN2 (actinin alpha 2)
- GREB1 (growth regulating estrogen receptor binding 1)
- DRD2 (dopamine receptor D2)
- PI4K2A (phosphatidylinositol 4-kinase type 2 alpha)
- BIN1 (bridging integrator 1)
- RAB35 (RAB35, member RAS oncogene family)
- FSHB (follicle stimulating hormone subunit beta)
- EFNA3 (ephrin A3)
- ALOX5AP (arachidonate 5-lipoxygenase activating protein)
- CEBPD (CCAAT enhancer binding protein delta)
- SNX13 (sorting nexin 13)
- APOBEC3C (apolipoprotein B mRNA editing enzyme catalytic subunit 3C)
- PIP (prolactin induced protein)
- OR7E24 (olfactory receptor family 7 subfamily E member 24)
- CAMK4 (calcium/calmodulin dependent protein kinase IV)
- C1orf54 (chromosome 1 open reading frame 54)
- RNF19B (ring finger protein 19B)
- IBA57 (iron-sulfur cluster assembly factor IBA57)
- APC (APC regulator of Wnt signaling pathway)
- AKR1C1 (aldo-keto reductase family 1 member C1)
- ICOSLG (inducible T cell costimulator ligand)
- PRORP (protein only RNase P catalytic subunit)
- HMG20B (high mobility group 20B)
- LRP4 (LDL receptor related protein 4)
- S100A2 (S100 calcium binding protein A2)
- TRIM29 (tripartite motif containing 29)
- BAAT (bile acid-CoA:amino acid N-acyltransferase)
- GPR27 (G protein-coupled receptor 27)
- PPP1R14D (protein phosphatase 1 regulatory inhibitor subunit 14D)
- BCAM (basal cell adhesion molecule (Lutheran blood group))
- SMC4 (structural maintenance of chromosomes 4)
- SLC66A1 (solute carrier family 66 member 1)

Decreased expression (99):
- DYRK3 (dual specificity tyrosine phosphorylation regulated kinase 3)
- ZCCHC24 (zinc finger CCHC-type containing 24)
- KBTBD11 (kelch repeat and BTB domain containing 11)
- ZNF606 (zinc finger protein 606)
- PLXNA3 (plexin A3)
- PACS1 (phosphofurin acidic cluster sorting protein 1)
- RAB3A (RAB3A, member RAS oncogene family)
- SERGEF (secretion regulating guanine nucleotide exchange factor)
- KCTD7 (potassium channel tetramerization domain containing 7)
- PRRG2 (proline rich and Gla domain 2)
- SLC26A2 (solute carrier family 26 member 2)
- AFF4 (ALF transcription elongation factor 4)
- SPINK5 (serine peptidase inhibitor Kazal type 5)
- FOXN2 (forkhead box N2)
- ERMAP (erythroblast membrane associated protein (Scianna blood group))
- SCUBE3 (signal peptide, CUB domain and EGF like domain containing 3)
- GPR176 (G protein-coupled receptor 176)
- MICAL1 (microtubule associated monooxygenase, calponin and LIM domain containing 1)
- GABRB2 (gamma-aminobutyric acid type A receptor subunit beta2)
- LRP2 (LDL receptor related protein 2)
- CRLF1 (cytokine receptor like factor 1)
- GCNT1 (glucosaminyl (N-acetyl) transferase 1)
- KDM8 (lysine demethylase 8 (putative))
- SEMA4A (semaphorin 4A)
- CUZD1 (CUB and zona pellucida like domains 1)
- DGKE (diacylglycerol kinase epsilon)
- RNF126P1 (ring finger protein 126 pseudogene 1)
- ENTREP1 (endosomal transmembrane epsin interactor 1)
- SERPINE2 (serpin family E member 2)
- LHX1 (LIM homeobox 1)
- PDK4 (pyruvate dehydrogenase kinase 4)
- ZNF804A (zinc finger protein 804A)
- NPFFR1 (neuropeptide FF receptor 1)
- DAGLA (diacylglycerol lipase alpha)
- MAPKBP1 (mitogen-activated protein kinase binding protein 1)
- ASAP1-IT1 (ASAP1 intronic transcript 1)
- TRAF2 (TNF receptor associated factor 2)
- LARP6 (La ribonucleoprotein 6, translational regulator)
- GASK1B (golgi associated kinase 1B)
- APBB3 (amyloid beta precursor protein binding family B member 3)
- BAHD1 (bromo adjacent homology domain containing 1)
- CDK20 (cyclin dependent kinase 20)
- AFAP1 (actin filament associated protein 1)
- C19orf73 (chromosome 19 open reading frame 73)
- ACSL4 (acyl-CoA synthetase long chain family member 4)
- BBS7 (Bardet-Biedl syndrome 7)
- SOX12 (SRY-box transcription factor 12)
- RASSF1 (Ras association domain family member 1)
- IMPACT (impact RWD domain protein)
- BTBD8 (BTB domain containing 8)
- DDIT3 (DNA damage inducible transcript 3)
- ATP13A2 (ATPase cation transporting 13A2)
- AAAS (aladin WD repeat nucleoporin)
- LCP1 (lymphocyte cytosolic protein 1)
- HOXC8 (homeobox C8)
- NACA2 (nascent polypeptide associated complex subunit alpha 2)
- CILK1 (ciliogenesis associated kinase 1)
- CDK3 (cyclin dependent kinase 3)
- CUEDC1 (CUE domain containing 1)
- HDAC4 (histone deacetylase 4)
- ZNF768 (zinc finger protein 768)
- PRSS22 (serine protease 22)
- ZNF623 (zinc finger protein 623)
- ACTL8 (actin like 8)
- FAM204A (family with sequence similarity 204 member A)
- GPATCH2L (G-patch domain containing 2 like)
- CYP1A1 (cytochrome P450 family 1 subfamily A member 1)
- STAG3L1 (STAG3 cohesin complex component like 1 (pseudogene))
- TOM1 (target of myb1 membrane trafficking protein)
- APOLD1 (apolipoprotein L domain containing 1)
- PLA2G4C (phospholipase A2 group IVC)
- DNAJC28 (DnaJ heat shock protein family (Hsp40) member C28)
- CFAP45 (cilia and flagella associated protein 45)
- CGA (glycoprotein hormones, alpha polypeptide)
- VWA1 (von Willebrand factor A domain containing 1)
- RAD54L2 (RAD54 like 2)
- MED15 (mediator complex subunit 15)
- LZTS3 (leucine zipper tumor suppressor family member 3)
- OR7E156P (olfactory receptor family 7 subfamily E member 156 pseudogene)
- TAGLN (transgelin)
- SIGLEC15 (sialic acid binding Ig like lectin 15)
- MRPL44 (mitochondrial ribosomal protein L44)
- ZNF253 (zinc finger protein 253)
- ITGA3 (integrin subunit alpha 3)
- PCDHB8 (protocadherin beta 8)
- ZNF480 (zinc finger protein 480)
- ATP8B2 (ATPase phospholipid transporting 8B2)
- H2AC14 (H2A clustered histone 14)
- KREMEN2 (kringle containing transmembrane protein 2)
- TNFSF9 (TNF superfamily member 9)
- LINC03124 (long independently transcribed non-coding RNA 3124)
- IPO8 (importin 8)
- ZMAT5 (zinc finger matrin-type 5)
- PIM2 (Pim-2 proto-oncogene, serine/threonine kinase)
- IREB2 (iron responsive element binding protein 2)
- DNMT3A (DNA methyltransferase 3 alpha)
- TRIM66 (tripartite motif containing 66)
- LOC202181
- ZBTB44 (zinc finger and BTB domain containing 44)
